Organism: Homo sapiens
Source: Harmonizome dataset LINCS L1000 CMAP Signatures of Differentially Expressed Genes for Small Molecules
Set type: small molecule perturbation
Association: gene-small molecule associations by differential expression of gene following small molecule perturbation
Measurement: gene expression by L1000 assay

Increased expression (172):
1060P11.3, A2M, ABAT, ABCF3, ACBD3, AGT, AIF1, AKAP8, AKAP8L, ALB, AMPH, APOC2, ARPP19, ASNS, ASPN, BAG4, BEX1, BHLHE40, BRD2, BTG3, C3, CALD1, CCL20, CD74, CD99,
CDC25A, CDC42, CFB, CHERP, CHI3L1, CLP1, COL1A1, COL6A1, COQ10B, CPE, CSTA, CTSB, CTSG, CTTN, CXCL8, CYP1A1, CYP4B1, DDX42, DEFA4, DEFB1, DERL1, DNTTIP2, DPT, DUSP10, DUSP2,
ECHDC2, ECM1, EGR1, ELOC, ENPP2, EPHX1, EREG, ESR1, ETF1, FASTKD5, FEM1B, FN1, FOLR1, FOSL1, FRS2, FRZB, FUCA1, GADD45A, GCLC, GGH, GLUL, GPC3, GPNMB, GPX3, GTF2B,
H1-2, H2BC5, HIVEP1, HLF, HMGN5, HMOX1, HS3ST1, HSP90B1, IGFBP3, IL6R, IRX5, ITM2A, JAG1, JMJD6, KLF10, LAMP1, LYN, LYZ, MAFB, MATN2, MBP, MED6, MMP10, MMP9, MOAP1,
MXRA7, NACA, NAP1L2, NDUFAB1, NDUFC2, NECAP1, NOLC1, NUP58, OAT, OLFM1, ORM1, PALLD, PEG3, PLEKHB1, PLEKHF2, PLTP, PPIF, PPRC1, PRKCB, PRNP, PSMD12, PTN, RACK1, RAMP1, RNASE4,
RNF139, RNMT, RPL37A, RPL38, RPS21, S100A2, SCG5, SCGB2A1, SELENOP, SERPINA1, SERPINA5, SERPINF1, SLC39A6, SMAD7, SMNDC1, SON, SPARCL1, SPEN, STK17A, STK17B, STXBP6, SYBU, TCN1, TENT5A, TERF2IP,
TESC, TFB2M, TFF3, TICAM1, TIMP3, TMEM70, TNFAIP8, TRIO, TSPAN7, USP36, VEGFA, WT1, YRDC, YTHDF3, ZBTB10, ZC3H15, ZCCHC2, ZFX, ZMYM5, ZNF134, ZNF267, ZNF394

Decreased expression (127):
EFEMP1, MAGEA6, CDC42EP3, POP4, HPGD, NR2F6, TP53I3, HMG20B, LXN, LASP1, SH3BP4, HOXC6, TAX1BP3, BRD3, RACGAP1, MYOF, PON2, MAGEA3, MBNL2, TPM2, PDS5A, ARHGEF12, TDRD12, ELF5, ALCAM,
EFHD1, AMIGO2, KIF20A, TRIP6, CENPA, RAB31, DAPK1, CRYBG1, COTL1, DERA, TIMM9, HMMR, TOP2A, COMMD3, ZIC1, PSIP1, NAV2, MGP, TBL1X, ATF5, TRIOBP, JADE2, NMI, TCF7L1, DLGAP5,
APOBEC3B, GNAQ, WASHC4, PXDN, TIA1, VPS28, NEK2, SMAGP, ASPM, TPM1, MYBL1, SMC4, CDC25B, AURKA, KRT18, NUSAP1, FOXD1, COG4, IMPA2, ANXA4, CDC20, DYNLT1, GPRC5A, CTBP2, NAGK,
MAP3K5, CENPE, FARP1, VIM, KLF4, TPD52L1, DDIT4, TRIM2, ERBB2, CDKN3, CDK19, FAR2, ZNF638, CEACAM6, IGHD, ATP10D, SYNE3, IGHM, ITGA5, CMAHP, ASCC3, KAZN, IGFBP5, PLAAT3, ZNF185,
STX7, ADAM10, ADGRG6, SLC2A10, HOXB7, IGSF3, FZD7, TUBB6, S100A11, DPYSL2, BASP1, MACF1, NNMT, S100A7, TP53, RARRES1, MAP7, ITGA6, CAV2, CLIC3, CEP55, CKS2, OPN3, PADI2, HOXC10,
TST, NDC80

Gene set: BRD-K13390322_AT-7519_BT20_24_h_0.37_um
